Gene list: Indacaterol (maleate)_SNU-1
Species: Homo sapiens
Database: Harmonizome dataset Tahoe Therapeutics Tahoe 100M Perturbation Atlas
Description: Indacaterol (maleate) perturbation in SNU-1 cell line (Tahoe Therapeutics)
Set type: drug perturbation
Association: gene-drug perturbation associations by differential expression of gene following drug perturbation
Measurement: gene expression by RNA-seq

Increased expression (100):
- TXNRD1 (thioredoxin reductase 1)
- GOLGA4 (golgin A4)
- PABPC1 (poly(A) binding protein cytoplasmic 1)
- SCD (stearoyl-CoA desaturase)
- RTN4 (reticulon 4)
- JMJD1C (jumonji domain containing 1C)
- PTMA (prothymosin alpha)
- DSCAM (DS cell adhesion molecule)
- TMSB4X (thymosin beta 4 X-linked)
- RBM25 (RNA binding motif protein 25)
- EIF4A2 (eukaryotic translation initiation factor 4A2)
- RPS6 (ribosomal protein S6)
- B2M (beta-2-microglobulin)
- S100A6 (S100 calcium binding protein A6)
- OSMR (oncostatin M receptor)
- ANK2 (ankyrin 2)
- ZFAND3 (zinc finger AN1-type containing 3)
- ADAM10 (ADAM metallopeptidase domain 10)
- PUM2 (pumilio RNA binding family member 2)
- MINDY2 (MINDY lysine 48 deubiquitinase 2)
- RBM39 (RNA binding motif protein 39)
- CRIM1 (cysteine rich transmembrane BMP regulator 1)
- CDC42BPA (CDC42 binding protein kinase alpha)
- TBL1XR1 (TBL1X/Y related 1)
- SLC38A2 (solute carrier family 38 member 2)
- ZNF644 (zinc finger protein 644)
- ELOVL5 (ELOVL fatty acid elongase 5)
- VMP1 (vacuole membrane protein 1)
- BRWD1 (bromodomain and WD repeat domain containing 1)
- RB1CC1 (RB1 inducible coiled-coil 1)
- SQSTM1 (sequestosome 1)
- RUSC2 (RUN and SH3 domain containing 2)
- NCEH1 (neutral cholesterol ester hydrolase 1)
- AKAP9 (A-kinase anchoring protein 9)
- MT2A (metallothionein 2A)
- CHD1 (chromodomain helicase DNA binding protein 1)
- CD55 (CD55 molecule (Cromer blood group))
- PNISR (PNN interacting serine and arginine rich protein)
- PTBP2 (polypyrimidine tract binding protein 2)
- MAP3K14 (mitogen-activated protein kinase kinase kinase 14)
- EIF3A (eukaryotic translation initiation factor 3 subunit A)
- TJP1 (tight junction protein 1)
- PCNX1 (pecanex 1)
- IBTK (inhibitor of Bruton tyrosine kinase)
- TMEM41B (transmembrane protein 41B)
- GSK3B (glycogen synthase kinase 3 beta)
- GAPDH (glyceraldehyde-3-phosphate dehydrogenase)
- SRSF11 (serine and arginine rich splicing factor 11)
- BNIP3L (BCL2 interacting protein 3 like)
- KDM2A (lysine demethylase 2A)
- SEC23A (SEC23 homolog A, COPII component)
- CUL3 (cullin 3)
- NQO1 (NAD(P)H quinone dehydrogenase 1)
- ENOX1 (ecto-NOX disulfide-thiol exchanger 1)
- ADNP (activity dependent neuroprotector homeobox)
- CEP95 (centrosomal protein 95)
- MON2 (MON2 regulator of endosome-to-Golgi trafficking)
- RPS23 (ribosomal protein S23)
- ANKRD12 (ankyrin repeat domain 12)
- SSR1 (signal sequence receptor subunit 1)
- HSP90AB1 (heat shock protein 90 alpha family class B member 1)
- TMEM65 (transmembrane protein 65)
- ARF4 (ARF GTPase 4)
- VPS13A (vacuolar protein sorting 13 homolog A)
- EFNA5 (ephrin A5)
- PPP3CA (protein phosphatase 3 catalytic subunit alpha)
- PTEN (phosphatase and tensin homolog)
- TTC3 (tetratricopeptide repeat domain 3)
- TBC1D5 (TBC1 domain family member 5)
- POU2F1 (POU class 2 homeobox 1)
- EIF4B (eukaryotic translation initiation factor 4B)
- RPS12 (ribosomal protein S12)
- RBPJ (recombination signal binding protein for immunoglobulin kappa J region)
- ARID2 (AT-rich interaction domain 2)
- WDR43 (WD repeat domain 43)
- ASH1L (ASH1 like histone lysine methyltransferase)
- ROCK1 (Rho associated coiled-coil containing protein kinase 1)
- CLTC (clathrin heavy chain)
- PYGB (glycogen phosphorylase B)
- FLNB (filamin B)
- PLPP3 (phospholipid phosphatase 3)
- B4GALT5 (beta-1,4-galactosyltransferase 5)
- RPS3 (ribosomal protein S3)
- PPP2R2A (protein phosphatase 2 regulatory subunit Balpha)
- ETNK1 (ethanolamine kinase 1)
- RRAS2 (RAS related 2)
- SYNCRIP (synaptotagmin binding cytoplasmic RNA interacting protein)
- NKTR (natural killer cell triggering receptor)
- ATXN1 (ataxin 1)
- TBK1 (TANK binding kinase 1)
- ZNHIT6 (zinc finger HIT-type containing 6)
- HSPD1 (heat shock protein family D (Hsp60) member 1)
- COG6 (component of oligomeric golgi complex 6)
- CYTH3 (cytohesin 3)
- ZNF160 (zinc finger protein 160)
- CACNB4 (calcium voltage-gated channel auxiliary subunit beta 4)
- ESF1 (ESF1 nucleolar pre-rRNA processing protein)
- BIRC6 (baculoviral IAP repeat containing 6)
- TMF1 (TATA element modulatory factor 1)
- EXT1 (exostosin glycosyltransferase 1)

Decreased expression (100):
PDE4B, RBMS3, BMP10, FOXP1, CPED1, B3GALT1, AHNAK, NAV2, HSP90AA1, DLG1, PKM, GLI3, ANXA1, SSBP2, NPAS2, SMC4, RFC3, MKI67, PRUNE2, DIAPH3, MYO5C, BMP2K, GLI2, SCLT1, HNRNPA2B1,
UNC13A, HSPB1, SYNE2, CYB5B, HDAC9, HSPA5, NUCKS1, ASPM, HNRNPU, PRKDC, CUX1, HJURP, RAD18, TOP2A, EGFR, KDM3A, SOX6, HSP90B1, CAMKMT, LPP, CENPF, HSPH1, PDE7B, PPM1L, GALNT10,
ECT2, DPYD, TANC2, ENO1, NFE2L2, RLF, INTS6, TUBB4B, MSI2, ATXN2, CENPE, LRRC7, ASXL2, SLC1A3, PRKCE, EZH2, EPS8, ATRX, TIAM2, EMP3, RRM2, PRELID2, PDIA6, GALNT5, ITGA10,
PHACTR2, INPP4B, WWOX, EML4, MICAL2, PKP4, BCL2, TUBA1B, GCNT1, COMMD10, ATOSA, ITGA6, NEBL, LOC112694756, FMNL2, TNFRSF11B, AGAP1, WSB1, RBM3, TM4SF1, PDIA3, HNRNPM, IRS1, MMS22L, MTCL2
